LJP006 HS578T 24H-A443654-0.12
Homo sapiens, Enrichr library LINCS L1000 Chem Pert

Set type: genes differentially expressed after treatment with a drug or compound
Resource: https://clue.io/

Up-regulated or higher (80):
ADIPOQ ULK1 TIMP3 PLCB1 ANK2 SCAMP1 MT1F CKS2 H2BC12 PDK4 STX1A GABBR1 PKD1P1 DUSP6 CDK5RAP3 COQ8A PDE4B ZNF266 PDE2A SFRP1 LOC399491 APOD RAP1GAP2 CD44 CHRDL1
PILRB CCNB2 F2RL1 SLC2A3 NPIPA1 FHL1 ANKRD36B DSP EIF4A1 TLR4 KLF9 NPIPB3 STXBP2 ANGPTL2 SLN TXNIP MAPKAPK5 LONP2 CCND1 EREG ZFP36L2 CDC25B CSNK2A2 ANKRD10 H3-3B
THBS2 TFAP2C TFF1 SIRPA F13A1 ZNF331 PROM1 SOX4 LTF COX7A1 PTPRO AZGP1 COBLL1 PAN2 JAG1 GREM1 CLDN8 IRS2 ZNF91 FOXG1 GSE1 NOTCH2NLA ZDHHC11 HDAC6 SLC5A3
FRZB TCF7L2 CCNB1IP1 GFUS GSDMB

Down-regulated or lower (85):
OGFOD3, HMGCS1, PPIC, PCCB, HMOX1, NFKBIA, TBC1D9B, IFI30, IFITM2, RNH1, BST2, FDPS, BAG2, IFITM3, PON2, CLIC3, LGALS3BP, PFN2, DDIT4, PTGDS, TNFAIP3, ASCC3, MAP7, HACD1, LOXL1,
PEX11A, COL5A1, IGFBP6, PSIP1, SPP1, VAMP1, SRI, ALCAM, MATN2, GTPBP8, RGS1, EMP3, GCLM, CYP51A1, DHCR24, MALL, SMARCA1, CTSC, LAPTM4B, INSIG1, ARHGDIB, CAST, SOAT1, IFITM1, ATP1B1,
GALE, SOX9, LMNA, TYROBP, DHCR7, TGM2, CD47, PDGFD, TP53, PHLDA2, MSMO1, NUCKS1, EDEM1, ERAP2, PLAC8, ANXA2, MTUS1, GPRC5A, B3GNT1, PLAAT3, RPL38, IFI27, MARCKS, SRGN, SLC39A8,
NEFH, TRIM16, ZFP36L1, SQLE, BASP1, RAC2, CLU, APOC1, CYP1B1, CEACAM7
